# neomycin-7221

Organism: Homo sapiens
Source: Harmonizome dataset CMAP Signatures of Differentially Expressed Genes for Small Molecules
Set type: small molecule perturbation
Association: gene-small molecule associations by differential expression of gene following small molecule perturbation
Measurement: gene expression by microarray

Increased expression (97):
- RECQL5 (RecQ like helicase 5)
- MTHFD2L (methylenetetrahydrofolate dehydrogenase (NADP+ dependent) 2 like)
- CREBZF (CREB/ATF bZIP transcription factor)
- C22orf46P (chromosome 22 open reading frame 46, pseudogene)
- RUNX1 (RUNX family transcription factor 1)
- HLCS (holocarboxylase synthetase)
- KRT19P2 (keratin 19 pseudogene 2)
- GRM1 (glutamate metabotropic receptor 1)
- MST1 (macrophage stimulating 1)
- VAMP1 (vesicle associated membrane protein 1)
- SNAP25 (synaptosome associated protein 25)
- NEFM (neurofilament medium chain)
- SPAM1 (sperm adhesion molecule 1)
- GPR68 (G protein-coupled receptor 68)
- WDFY3 (WD repeat and FYVE domain containing 3)
- TMEM212 (transmembrane protein 212)
- HSPG2 (heparan sulfate proteoglycan 2)
- ADAM3A (ADAM metallopeptidase domain 3A (pseudogene))
- ZNF701 (zinc finger protein 701)
- UBOX5 (U-box domain containing 5)
- CCK (cholecystokinin)
- PRDM16 (PR/SET domain 16)
- ZNF230 (zinc finger protein 230)
- MED16 (mediator complex subunit 16)
- AFF3 (ALF transcription elongation factor 3)
- ARHGEF2 (Rho/Rac guanine nucleotide exchange factor 2)
- SERGEF (secretion regulating guanine nucleotide exchange factor)
- RAC2 (Rac family small GTPase 2)
- HOXA2 (homeobox A2)
- NF1 (neurofibromin 1)
- CSHL1 (chorionic somatomammotropin hormone like 1)
- DAPK2 (death associated protein kinase 2)
- KHSRP (KH-type splicing regulatory protein)
- EPYC (epiphycan)
- NUDC (nuclear distribution C, dynein complex regulator)
- FGD1 (FYVE, RhoGEF and PH domain containing 1)
- ATP6V1B1 (ATPase H+ transporting V1 subunit B1)
- KITLG (KIT ligand)
- HR (HR lysine demethylase and nuclear receptor corepressor)
- SPATA1 (spermatogenesis associated 1)
- PGLYRP1 (peptidoglycan recognition protein 1)
- CYP27A1 (cytochrome P450 family 27 subfamily A member 1)
- DIO2 (iodothyronine deiodinase 2)
- IL12B (interleukin 12B)
- PAK4 (p21 (RAC1) activated kinase 4)
- CEACAM3 (CEA cell adhesion molecule 3)
- BICDL1 (BICD family like cargo adaptor 1)
- AFDN (afadin, adherens junction formation factor)
- TCEAL9 (transcription elongation factor A like 9)
- ALDH7A1 (aldehyde dehydrogenase 7 family member A1)
- SNCG (synuclein gamma)
- KDM4C (lysine demethylase 4C)
- LLPH (LLP homolog, long-term synaptic facilitation factor)
- PPARD (peroxisome proliferator activated receptor delta)
- TREX1 (three prime repair exonuclease 1)
- DOK4 (docking protein 4)
- GRM8 (glutamate metabotropic receptor 8)
- BTBD7 (BTB domain containing 7)
- MAPK14 (mitogen-activated protein kinase 14)
- MAOA (monoamine oxidase A)
- GPR137 (G protein-coupled receptor 137)
- MZF1 (myeloid zinc finger 1)
- FGFR2 (fibroblast growth factor receptor 2)
- HLA-DRB6 (major histocompatibility complex, class II, DR beta 6 (pseudogene))
- NADK (NAD kinase)
- SDC3 (syndecan 3)
- TFF2 (trefoil factor 2)
- TRDMT1 (tRNA aspartic acid methyltransferase 1)
- PLK4 (polo like kinase 4)
- HOXB1 (homeobox B1)
- KCNJ5 (potassium inwardly rectifying channel subfamily J member 5)
- SLC44A1 (solute carrier family 44 member 1)
- TM2D1 (TM2 domain containing 1)
- PRB1 (proline rich protein BstNI subfamily 1)
- DAGLA (diacylglycerol lipase alpha)
- MAGEA3 (MAGE family member A3)
- HCN2 (hyperpolarization activated cyclic nucleotide gated potassium and sodium channel 2)
- P2RY1 (purinergic receptor P2Y1)
- FAM110B (family with sequence similarity 110 member B)
- MAPRE3 (microtubule associated protein RP/EB family member 3)
- SLC13A3 (solute carrier family 13 member 3)
- TRPC3 (transient receptor potential cation channel subfamily C member 3)
- CAMSAP1 (calmodulin regulated spectrin associated protein 1)
- RGS10 (regulator of G protein signaling 10)
- CHRNA6 (cholinergic receptor nicotinic alpha 6 subunit)
- MDM4 (MDM4 regulator of p53)
- SLC6A9 (solute carrier family 6 member 9)
- CLDN17 (claudin 17)
- MSI1 (musashi RNA binding protein 1)
- CDC25C (cell division cycle 25C)
- STXBP6 (syntaxin binding protein 6)
- CES3 (carboxylesterase 3)
- ART1 (ADP-ribosyltransferase 1)
- OR1D2 (olfactory receptor family 1 subfamily D member 2)
- TACR1 (tachykinin receptor 1)
- MTMR7 (myotubularin related protein 7)
- POM121L2 (POM121 transmembrane nucleoporin like 2)

Decreased expression (99):
ABTB2, ACTR8, ADRA2C, AIRIM, ANKZF1, ANXA2P3, ASCC1, ASPHD1, ATAD3A, B4GALT2, C10orf88, CADPS2, CAMKMT, CAPG, CASP3, CCNO, CD302, CEBPA, CHKB, CHPF, CHUK, CIC, DDX31, DNAL4, DNMBP,
DUSP5, ETAA1, FAAP24, FANCC, FGGY, FHOD1, GMIP, GNL3LP1, GPR87, GUSBP3, IRAK4, KAT2A, KCNMB4, LCP1, LHFPL2, LHX6, LMCD1, LRIG2, LYPLA2P1, MANBA, MAST3, METTL2B, MOSPD3, MRM1, MRNIP,
MTR, NABP2, NDUFAF7, NPY5R, NRGN, PAQR4, PARD6A, PARP16, PDK1, PGGT1B, PGP, PIP5K1C, PLD2, PLD3, PLIN3, PTK6, RAB11FIP1, RAB5B, SCHIP1, SKA1, SLC26A6, SLC35A5, SMPD2, SNAPC2, SOX13,
SPOUT1, SPSB1, STARD5, STXBP2, SUSD4, SYNJ2BP, TBL1XR1, TEAD3, TESK1, TLN1, TMA16, TOPORS, TRAIP, TRAPPC13, TRMU, TUBGCP5, UAP1L1, VCPKMT, VPS39, ZNF134, ZNF219, ZNF282, ZNF573, ZNF668
